# PIP5KL1

Organism: Homo sapiens
Source: Harmonizome dataset LINCS L1000 CMAP CRISPR Knockout Consensus Signatures
Set type: gene perturbation
Association: gene-gene associations by differential expression of gene A following perturbation of gene B
Measurement: gene expression by L1000 assay

phosphatidylinositol-4-phosphate 5-kinase-like 1. PIP5KL1 is a phosphoinositide kinase-like protein that lacks intrinsic lipid kinase activity but associates with type I PIPKs (see PIP5K1A; MIM 603275) and may play a role in localization of PIPK activity (Chang et al., 2004 [PubMed 14701839]).[supplied by OMIM, Jun 2009] (NCBI Entrez Gene Database, 138429)

Increased expression (250):
CHP1 RPS4Y1 TXNDC9 CNN3 RPA3 SLC26A2 EIF1AY BEX1 NFKBIE GALNT1 SDC2 GPX2 CPA3 POLE2 MAD2L1 GGH CLCA1 CD320 ENC1 KDM5D SUB1 NPM3 ID1 GTPBP8 IGFBP4
SMYD2 COPS4 NUDT11 ALDH3A1 CA12 ABCD3 PFDN4 PBK NXT1 DCXR SMYD3 COMMD8 DCK ACAT2 ARID4A MNAT1 SDHAF3 CEP15 LXN TSPAN6 PTPRD SERPINF1 PPA2 TMEM106B PLEKHF2
SEC23A SELENOF ANKRD46 RSL24D1 JCHAIN CKS2 BAG2 PAPSS1 TDP2 DLK1 NIPSNAP2 LYPLA1 PEX2 MSMO1 DBF4 TMEM14B TMEM158 TMX1 APOC1 TMEM38B DLEU1 NELL1 SNRPG CLC HMGN4
DPY19L4 FGFR3 MSANTD2 RBX1 ALPL GINS1 PAK1IP1 ITGB3BP ITGAE NDUFB6 TMEM14A SLC5A6 PCNA CAPZA2 RLIG1 PAM16 SATB2 SLC25A14 SOCS5 SLC16A1 CD48 SRGN C1D RAP1GDS1 SEH1L
FCER1A RXYLT1 ADIRF NOL11 SERPINE2 PSPH DLGAP5 NUDT2 LSM2 CGRRF1 RMI1 AGPAT5 CACNA2D2 ADORA2B CENPX ELN GCLM TXNL1 PTP4A2 FASN MDFIC DHCR24 MICAL2 AIMP1 DCTPP1
ACSL5 TCEAL9 NIT2 PCSK6 CNIH1 LYZ FABP1 FAM234B COMMD10 LBR POSTN MRPS30 PSMC6 MORF4L1 RCN2 DUT ADH5 MRPL58 SLC4A4 HILPDA ALDH1B1 AZF1 NUDT6 NTAQ1 SNX4
PTS TSPYL5 LRRC40 NDUFS4 GOLPH3L NBL1 MRPL35 MTERF3 GSTO1 APIP MYBL1 PRIM1 MMP9 PSMA2 SEPTIN10 GMFB HSPA14 FRZB OIP5 CCNA2 PID1 KYAT3 OPN3 HSD17B11 MSH2
ELOVL6 EIF4E NSL1 SULT1B1 STEAP1 SIRT3 IKBKE COMP COL8A2 KRT20 ASF1A MRPL13 TMEM267 NDUFAF4 NCKAP1 MXRA8 IPO5 NELL2 ERCC8 CAAP1 COXFA4 SLC25A15 SQLE CYP2B6 EEF1E1
CCP110 SERPINA3 VCAM1 FKBP1B RAP2A CYRIB MICU2 RBM3 SKP1 SELENOW UBE2N THAP12 RPS5 PON2 RAB11A HS2ST1 HADHA ACTR3 TMEM126B RUFY3 ALG5 PAQR3 CADM1 DMAC2L CRIPT
NDUFA5 KLRB1 CHI3L1 GUCA2A ZNF606 SLC27A5 PPP3CB LRRC15 TPST2 MS4A12 TTC27 GINS2 NDUFB5 TIMM17A PTK7 PLOD2 ZNF443 MRPL48 PIR UGDH MRTFB CHI3L2 NFU1 NANOG FKBP3

Decreased expression (249):
GNAS, XIC, HSPA1A, SERPINB2, TNFRSF10B, PERP, KRT14, TFPI2, ATF3, GRB14, CSRP2, EGR1, EGFL6, WLS, TFF1, APOD, CDKN1A, KLK11, TACSTD2, SERPINB5, ECM1, PFKP, SCGB2A1, SCGB2A2, PSAP,
SCGB1D2, MAL, MGLL, SRPX, OSR2, MX1, IFI44L, CHAC1, CCN3, GULP1, ADAMTS1, BST2, NDRG1, KLF6, CRYAB, ANO1, CX3CL1, IFI6, IRS2, VNN1, ADAMTS5, MKNK2, ETFB, CD37, DSP,
NID1, CTSA, TCN1, RBMS1, LAMP1, LRRFIP1, PFKFB3, HOXB6, TRIM29, LCP1, UCP2, LAMB3, GSTP1, ADGRG6, FRMD4B, YBX3, MAP1LC3B, KLK10, RAP1GAP2, VPREB1, COL7A1, UBE2L6, CPM, KRT7, RBM47,
AHNAK2, ACKR3, MT1X, CEBPB, HSPA6, EGR3, FAM50A, IFI27, PLAAT3, PODXL, ITIH5, TNIP1, PROM1, FHL1, HSPB1, IKZF1, HSPB8, SLPI, IFI44, CD55, SYNE3, MAFB, IGFBP5, NEAT1, POLDIP2,
CRYBG1, RUNX1T1, IFIT3, IFIT1, TNFSF13, MYOF, SOX4, PKD1P1, SELE, GRN, ACSL1, SERPINB6, L1CAM, FHL2, ISG15, IRAK1, MT2A, PPP1R15A, RRAGD, HLA-B, NPR1, INAVA, ZNF83, CRISPLD2, MAGEA1,
CTSV, G0S2, UBE3C, PIK3CD, MICAL1, TJP2, HMOX1, LGALS3BP, DPP4, FOSB, AHSA1, AGR2, TSC22D3, FILIP1L, PMAIP1, MCL1, LPIN1, GOLGA8A, COL14A1, MFAP5, ATP6AP1, TPP1, SAMD4A, FOLR1, EHD3,
DEFB1, LRPAP1, BRD4, ADI1, ALAS1, GPX3, ARHGEF2, AMOTL2, STX16, STIP1, USP9X, IL6R, INPPL1, RBPJ, SULT1C2, IL1B, IFI16, SGK1, P4HA2, MME, PNN, PXDN, NBPF10, EIF2S3, SORL1,
PXDC1, TNXB, KLF5, PRSS21, GADD45A, IER2, IGF2R, NAV2, PPL, LAMA2, ZMYND8, PAM, ZYX, OFD1, SEC16A, MSX1, MVP, SLC2A5, PCP4, FOSL2, OXA1L, PLTP, NXF1, ABCA1, ZSWIM8,
ZNF185, PARP12, MCM2, UBA1, AOX1, AZGP1, EPB41L3, AREG, KDR, HSP90B1, TNFRSF21, SMC1A, MYH9, NUDC, KLF4, TUFT1, CD99, OAS2, FOXO1, KYNU, KRT17, RELB, MET, OXTR, RNF10,
ALDH3B2, DNAJB2, TENT5A, PNMA1, NT5E, CDC37, SQSTM1, USP11, RBM25, TNNC1, RYBP, AKAP8L, GBP2, BHLHE41, SLC31A2, SYNM, SLC39A4, PSMB8, ALDH1A3, DMTF1, BAG3, KLK5, LAMB1, LRIG1

Link: https://ncbi.nlm.nih.gov/gene/138429
